Organism: Homo sapiens
Source: Enrichr library LINCS L1000 Chem Pert
Set type: genes differentially expressed after treatment with a drug or compound
Resource: https://clue.io/

Up-regulated or higher (92):
- DPM2 (dolichyl-phosphate mannosyltransferase subunit 2, regulatory)
- C5 (complement C5)
- ACAT2 (acetyl-CoA acetyltransferase 2)
- GABBR2 (gamma-aminobutyric acid type B receptor subunit 2)
- PRCP (prolylcarboxypeptidase)
- PPARG (peroxisome proliferator activated receptor gamma)
- COPZ2 (coat protein complex I subunit zeta 2)
- C11orf71 (chromosome 11 open reading frame 71)
- CHRDL1 (chordin like 1)
- ACOX3 (acyl-CoA oxidase 3, pristanoyl)
- PTGDR (prostaglandin D2 receptor)
- GRIK1 (glutamate ionotropic receptor kainate type subunit 1)
- PRX (periaxin)
- APOE (apolipoprotein E)
- ERGIC3 (ERGIC and golgi 3)
- TALDO1 (transaldolase 1)
- BNC2 (basonuclin zinc finger protein 2)
- MYLK (myosin light chain kinase)
- DNAJC6 (DnaJ heat shock protein family (Hsp40) member C6)
- HBB (hemoglobin subunit beta)
- APPBP2 (amyloid beta precursor protein binding protein 2)
- JPT2 (Jupiter microtubule associated homolog 2)
- C2CD5 (C2 calcium dependent domain containing 5)
- SPACA9 (sperm acrosome associated 9)
- FBXO9 (F-box protein 9)
- ST8SIA3 (ST8 alpha-N-acetyl-neuraminide alpha-2,8-sialyltransferase 3)
- BTBD1 (BTB domain containing 1)
- HOMER2 (homer scaffold protein 2)
- CDC14A (cell division cycle 14A)
- MAIP1 (matrix AAA peptidase interacting protein 1)
- CRISP1 (cysteine rich secretory protein 1)
- NALF2 (NALCN channel auxiliary factor 2)
- ENTREP3 (endosomal transmembrane epsin interactor 3)
- CTTN (cortactin)
- SMYD3 (SET and MYND domain containing 3)
- CUL9 (cullin 9)
- SYNGR3 (synaptogyrin 3)
- SERPINB13 (serpin family B member 13)
- ALOX5AP (arachidonate 5-lipoxygenase activating protein)
- PKP3 (plakophilin 3)
- ALMS1 (ALMS1 centrosome and basal body associated protein)
- ADH5 (alcohol dehydrogenase 5 (class III), chi polypeptide)
- SPAG7 (sperm associated antigen 7)
- LILRB3 (leukocyte immunoglobulin like receptor B3)
- CASP6 (caspase 6)
- HIP1R (huntingtin interacting protein 1 related)
- DSG2 (desmoglein 2)
- TRIM13 (tripartite motif containing 13)
- GTSE1 (G2 and S-phase expressed 1)
- NPEPL1 (aminopeptidase like 1)
- CBLL1 (Cbl proto-oncogene like 1)
- CDKN2D (cyclin dependent kinase inhibitor 2D)
- DAG1 (dystroglycan 1)
- PRG4 (proteoglycan 4)
- NAXD (NAD(P)HX dehydratase)
- JUN (Jun proto-oncogene, AP-1 transcription factor subunit)
- CNOT8 (CCR4-NOT transcription complex subunit 8)
- TCP11L1 (t-complex 11 like 1)
- BET1 (Bet1 golgi vesicular membrane trafficking protein)
- ATP2B3 (ATPase plasma membrane Ca2+ transporting 3)
- TBC1D31 (TBC1 domain family member 31)
- CEP72 (centrosomal protein 72)
- CCL25 (C-C motif chemokine ligand 25)
- ASCL1 (achaete-scute family bHLH transcription factor 1)
- ATP8A1 (ATPase phospholipid transporting 8A1)
- ABCD3 (ATP binding cassette subfamily D member 3)
- ERLIN1 (ER lipid raft associated 1)
- CLCN7 (Cl-/H+ antiporter 7)
- ACO2 (aconitase 2)
- PPP1R14B (protein phosphatase 1 regulatory inhibitor subunit 14B)
- TANC2 (tetratricopeptide repeat, ankyrin repeat and coiled-coil containing 2)
- AKT1 (AKT serine/threonine kinase 1)
- IL6ST (interleukin 6 cytokine family signal transducer)
- CLCNKB (chloride voltage-gated channel Kb)
- ADCYAP1 (adenylate cyclase activating polypeptide 1)
- CLEC16A (C-type lectin domain containing 16A)
- WASHC3 (WASH complex subunit 3)
- MNAT1 (MNAT1 component of CDK activating kinase)
- SOX11 (SRY-box transcription factor 11)
- RSU1 (Ras suppressor protein 1)
- HSPA1L (heat shock protein family A (Hsp70) member 1 like)
- ZWINT (ZW10 interacting kinetochore protein)
- STX1A (syntaxin 1A)
- IL22RA1 (interleukin 22 receptor subunit alpha 1)
- CREM (cAMP responsive element modulator)
- GJB3 (gap junction protein beta 3)
- POLD4 (DNA polymerase delta 4, accessory subunit)
- CDKN2A (cyclin dependent kinase inhibitor 2A)
- RBM15B (RNA binding motif protein 15B)
- HUS1 (HUS1 checkpoint clamp component)
- DDIT4 (DNA damage inducible transcript 4)
- CASKIN2 (CASK interacting protein 2)

Down-regulated or lower (43):
- DPY19L2P2 (DPY19L2 pseudogene 2)
- TJP1 (tight junction protein 1)
- ANKRD36BP2 (ankyrin repeat domain 36B pseudogene 2)
- FRMPD4 (FERM and PDZ domain containing 4)
- LINC01565 (long independently transcribed non-coding RNA 1565)
- ATP6V1D (ATPase H+ transporting V1 subunit D)
- FASLG (Fas ligand)
- CRYBB1 (crystallin beta B1)
- CDK10 (cyclin dependent kinase 10)
- CIAO3 (cytosolic iron-sulfur assembly component 3)
- MIS18A (MIS18 kinetochore protein A)
- IGFALS (insulin like growth factor binding protein acid labile subunit)
- CEBPE (CCAAT enhancer binding protein epsilon)
- CASP3 (caspase 3)
- ODR4 (odr-4 GPCR localization factor homolog)
- GNA11 (G protein subunit alpha 11)
- FER1L4 (fer-1 like family member 4 (pseudogene))
- CADM4 (cell adhesion molecule 4)
- ADRB2 (adrenoceptor beta 2)
- DPP6 (dipeptidyl peptidase like 6)
- ECEL1 (endothelin converting enzyme like 1)
- AMH (anti-Mullerian hormone)
- DOCK9 (dedicator of cytokinesis 9)
- ANXA2P3 (annexin A2 pseudogene 3)
- HLA-DRA (major histocompatibility complex, class II, DR alpha)
- GSK3A (glycogen synthase kinase 3 alpha)
- B4GALT7 (beta-1,4-galactosyltransferase 7)
- GABRR2 (gamma-aminobutyric acid type A receptor subunit rho2)
- DNAJC1 (DnaJ heat shock protein family (Hsp40) member C1)
- TAF1 (TATA-box binding protein associated factor 1)
- ZMYM2 (zinc finger MYM-type containing 2)
- BMP1 (bone morphogenetic protein 1)
- TSR3 (TSR3 ribosome maturation factor)
- QTGAL (queuosine-tRNA galactosyltransferase)
- P4HA2 (prolyl 4-hydroxylase subunit alpha 2)
- TOR1A (torsin family 1 member A)
- CAPN2 (calpain 2)
- ANK2 (ankyrin 2)
- CEP57 (centrosomal protein 57)
- ADGRE3 (adhesion G protein-coupled receptor E3)
- TAF1A (TATA-box binding protein associated factor, RNA polymerase I subunit A)
- CCND2 (cyclin D2)
- SMNDC1 (survival motor neuron domain containing 1)

Gene list: CPC006 VCAP 24H-BRD-K66792149-11.1
